# Bromfenac-5 mg/kg in CMC-Rat-Kidney-3d

Organism: Rattus norvegicus
Source: Enrichr library DrugMatrix
Set type: genes differentially expressed in rat or human cells and tissues after a compound
Resource: https://ntp.niehs.nih.gov/drugmatrix/

Up-regulated or higher (299):
Sat2, Acsl1, Abi1, Rps3a, Idi1, Sertad2, Cnot8, Btg2, Pigr, Hspa5, Chd4, Pdpk1, Psmd4, Trio, Csad, Zdhhc20, Casr, Cdk19, LOC682217, Rps10, Wdfy1, Cyp1a1, Baat, Depp1, Ctsl,
Dus1l, Capn15, Per1, Inhbe, Pum1, Brd2, Hand1, Rhoa, Mrpl43, Map3k12, Isg20l1, Adora3, Igfbp3, Apoe, Dnajc3, Hmga2, Avpr2, Glul, Ube2g1, Gsta2, Usp7, Rnf166, Wbp1l, Crem, Gpr21,
Selenop, Anp32a, Klf6, Desi2, Dkc1, Lamp1, Faap24, Dst, Mgat3, Mtmr9, Cul3, Alcam, Cideb, Tor1aip1, Plagl1, Slc25a25, Atp2b1, Eps8, Plpp3, Klf9, Ceacam9, Cdc42, Hectd1, Pnrc1, Trrap,
Slc25a30, Tob2, Add3, Adap2, Tln2, Mrpl18, Bcr, Fth1, Rbms3, Peli1, Akap4, Rabl6, Ybx1, Hip1, Pts, Slc17a5, Lman1, Bend5, Fbxo9, Grhpr, Espn, Magt1, Tmem205, Creg1, Nptxr,
Hipk2, Zbtb7a, Papola, Nf1, Wdr37, Klf7, Galm, Tns1, Clcn1, Trib1, Hrg, Chst10, Rai14, Pdia3, Mrpl45, Secisbp2l, Acta2, Kmt5a, Rbm25l1, Slc4a4, Dapk1, Med1, Stt3b, Wbp2, Gpatch8,
Lamp2, Gadd45a, Acsm2, Spp2, Ddx24, Rin2, Pals1, Slc7a12, Ahdc1, Arhgef12, Btf3, Agtrap, Comt, Gpha2, Dcn, Ppp3ca, Rab8b, Rcor1, Irf2bpl, Bmpr2, Dusp2, Gapvd1, Pck1, Cyp26b1, Tmlhe,
Cipc, Top1, Myo9b, Gda, Scnm1, Oxr1, Ednrb, Dyrk2, Mrps5, Vmp1, Ints13, Abcb10, Paics, Pecr, Cbx6, Popdc2, Atp6v1a, Ccdc86, Ppp4r3a, Rbbp7, Tcf4, Ak3, Gsta3, Tsn, Ddc,
Cd47, Mgll, Mpp1, Mag, Il33, Zfp36l1, Banf1, Hoga1, Abcc1, Cavin1, Adamts1, Nt5e, Rarres2, Csde1, Txnip, Ppargc1a, Pabir1, Kcna2, Camk2g, Cyp51, Zfp462, Uty, Nfib, Tsc22d2, Ccnt2,
Stat3, Yme1l1, Ube2b, Msi2, Tacr1, Slc25a52, Slc22a12, Pgap2, Mtdh, Rpp14, Mtarc2, Loxl2, Nr1h4, Lrp6, Cxxc5, Msl2, Galnt2, Maf, Srrm2, Spon1, Bach1, Pxmp4, Perp, Apcs, Copz1,
Cldnd1, Cblb, P4ha1, Abcc4, Enpp1, Ipmk, Rps17, Dao, Prodh2, Clic2, Slk, Cdkn1c, Smad5, Cisd2, Palm2akap2, Mmp2, Adipor2, Dgkg, Ndel1, Cdc50a, Sert1, Pdlim5, Vapb, Ddx6, Pdp2,
Dlc1, Nlgn2, Mef2a, Pgap6, Zfp354a, Hspa13, Scn4a, Hao2, Ikzf5, Herpud1, Tnpo3, Acaa1b, Camk2n1, Vps51, Crb3, Zeb1, Thnsl2, Gstp1, Mxd4, Nr2f2, Jade1, Sc5d, Prlr, Ghdc, Sars1,
Il6st, Tmem252, Msrb1, Qki, Nup214, Rrp7a, Glod5, Stx7, Ephx1, Cpne3, Hspa8, Usp2, Kmt2e, Eif3a, Psma4, Ca2, Klf4, Pcmtd2, Kdm5b, Abtb2, Slc29a3, Gclc, Lage3, Tsc22d4

Down-regulated or lower (301):
Me1, Rab29, Zfp638, Thap3, Mrpl17, Slc3a1, RGD1561181, Dusp7, Rmnd5a, Xpo7, Mrps12, Calb1, Ezr, Sumo3, Rps11, Hnmt, Rnasek, Gclm, Ltbp4, Samm50, Nudt4, Cmbl, Mrpl28, Smim7, Dio1,
RGD1564906, Mfn2, Prph, Ninj1, Alas2, Atp5mc3, Sft2d1, Macroh2a1, Sod1, Fxyd2, Gucy1b2, Tagln2, Tmed10, Galnt11, Anpep, Eci3, Rpl29, Atp5f1a, Calm2, Degs1, Osgin1, Cd74, Spcs3, Hsbp1, Ctbp1,
Cox5a, Akr1a1, Mtmr6, Hadhb, Uba2, Tram1, Col4a1, Slc38a2, Retsat, Mdh1, Fem1b, Prdx1, Ppp4r1, Tpt1, Copa, Pttg1ip, Sparc, Sub1, Ggh, Use1, Nid2, Gc, Uqcrh, Plpbp, Ehd1,
Tgoln2, Nek7, Rack1, Slc19a1, Slco1a1, Dlat, LOC690109, Wdr13, Tmem167b, Cisd1, Rab17, Arl2bp, Ip6k1, Ccni, Prdx2, Dennd5a, Eif4g2, Atp6ap2, Dhtkd1, Itpa, Pah, Atp1b1, Fhl1, C1qbp, Oxa1l,
Dnaja2, Mesd, Cs, Acy1, Micos10, Coa5, Ndrg1, Plcg1, Ndufa5, Pccb, G6pc1, Nme2, Hmgb1, Igfbp5, Entpd4, Rida, Pcca, Cela1, Mgat4b, Rnf5, Anxa1, Dek, Mrfap1, Rpl39, Churc1,
Kank1, Cr1l, Rps6, Rheb, Flna, Slc22a2, Furin, Snw1, Tff3, Ibsp, Nedd4l, Pitpnb, Defb1, Mif, Rbm39, Rpl6, Mrps7, Slc22a18, Cycs, Etnk1, Sec11a, Cmpk1, Pcbp1, Bkgd, Tmem14c,
Snx3, Ywhah, Serp1, Hnrnpk, Lrp2, Acadm, Calm3, Miga2, Nnt, Pnp, Srsf5, Slc22a1, Cox7a2l, Lamtor1, Cux1-ps1, Cib1, Pgk1, Cryz, Cltrn, Ndfip1, Rps15, Vdac2, Umod, Sostdc1, Atp5f1d,
Klc1, Acsl3, Atp5mc1, H1f0, Tst, Atp5pb, Aldh6a1, Odc1, Cnn3, S100a1, Mpc1, Zfand6, Psmd2, Hmgn3, Taldo1, Slc25a3, Atrnl1, Egf, Dpp4, Ppfia4, Clta, Crtap, Kat2b, Txn1, Ahcy,
Sdcbp, Dstn, Txndc15, Ranbp1, Ppfibp1, Bmal1, Cox7b, Ivns1abp, Vdac3, Abhd14b, Adss2, Adi1, Ndufa10l1, Gabarap, Nherf1, LOC103690178, Stard7, Cdo1, Mdh2, Arl8b, Ppp1cb, Sult1a1, Bri3, Tmem50a, Epcam,
Wsb2, Haao, Mrps33, Tspan3, Rab11a, Ldhal1, G0s2, Plbd2, Snx6, Dpp7, Ndufv2, Ak4, Pnpla2, Pgam1, Anxa5, Fbp1, Immt, Myh9, Acss2, Gnb1, Atp5f1c, Spp1, Snrnp27, Echdc2, Atp5mc2,
Ndufb10, Lypla2, Ran, Pmpca, Gbe1, Nrep, Rnf19a, Cndp1, Rbp1, Acox1, Bsg, Atp5po, Bzw1, Ybx3, Npc2, Btbd2, Map4k3, Ap2m1, Sptbn1, Akr7a3, Dusp3, Lactb2, Ankrd13c, Gpx3, Inmt,
Cyb5a, Rps8, Kiaa1191, Stmn1, Cops2, Hspe1, Smpd1, Ppp1r1a, Aadat, Ctsh, Tmed2, Hbs1l, Gstt3, Rpl10, Chpt1, Ldha, Gpm6a, Pklr, Hmgn1, Rpsa, Rere, Gamt, Cdkn2c, Cltc, Wdr1,
Rpl23
